Set: CFAP410
Species: Homo sapiens
Database: Harmonizome dataset CM4AI KOLF21J CRISPRi Gene Perturbation Atlas
Description: cilia and flagella associated protein 410 (NCBI Entrez Gene Database, 755)
Set type: gene perturbation
Association: gene-gene perturbation associations by differential expression of gene A following perturbation of gene B
Measurement: gene expression by RNA-seq

Increased expression (224):
PROC, PLAAT2, MYH7B, TMC2, SEL1L2, P2RY6, TTC16, ARSI, IRGM, SP100, CLCN1, GTSF1, STMND1, GABRA4, MINAR2, TMIGD3, GNLY, TMEM255A, SPAM1, DNAH2, CNTNAP4, NPPA, HES4, H3-7, H4C2,
RASIP1, CCNB3, MANSC4, C6orf58, HES3, MAGEA2, PDIA2, HBA1, MUC5B, SLC25A41, DRICH1, MRPL53, SIRPB1, OR6J1, ASB12, GPR78, PRSS21, PCDHGA12, EPHB3, MYL3, LDHC, SP6, TNFSF10, LGALS4, TMEM121,
NUDT18, SMIM5, MOGAT3, RFPL3, TCAF2, ARSF, ACOT12, ANXA2R, CIMAP1A, OR10H3, ST6GALNAC2, CLDN16, AANAT, SPMIP9, IMPG1, MAGIX, CD70, TRPA1, TNFRSF11B, RTL5, HSFX4, SMIM47, LRRC8C-DT, C8orf90, LOC124906010,
H3C13, PCARE, RNF227, CPLANE2, DYNAP, ACE2, CAPN8, IRF8, DNMT3L, FAM153A, KLHL34, COL19A1, PIGZ, NDRG1, XPNPEP2, SIX6, CHRD, CLEC3A, C9, OVOL1, CCR4, ESR1, APOBEC4, HSPB6, GZMM,
SIM2, CLIP4, CFAP74, IQSEC2, GFI1B, SPINK9, NIPAL4, CDH10, CCDC27, DRD5, DRD4, COX7B2, PCDH12, KLK14, HPX, WFDC8, WFDC1, CCL25, AKR1B15, CH25H, RAD21L1, DQX1, GSTT2B, ARR3, BPIFB3,
PRM1, TEX12, RELN, B9D2, MOG, EFCAB12, GFY, ADAP1, ADGRL4, KCNA2, SFTA2, PHOX2A, PRPH2, RETN, MORN5, LRRC15, TBX1, HLA-DQA2, CHIT1, ITGA10, ARL13A, TG, ZC3H12D, RBM24, ITGAL,
TFAP2E, EPO, SLITRK6, ROM1, PPEF1, FUT3, CHRM1, CLPSL1, AQP1, SLC25A34, CD86, CD8A, CGA, GRAPL, SYTL5, TRAF3IP3, TMEM88, VWC2L, MAGEC3, POU3F2, BATF2, TSPAN32, LPAR5, FRS3, KMO,
SERPIND1, HSPB9, STAB1, GBA3, ANKRD33, ALAS2, MORC3, SSX2IP, PI4K2B, XRCC6, ZNF419, BTN3A2, CLIC2, ELAPOR1, NLRP2, RTCB, IGBP1, GRIP2, DPP3, GPR180, DHFR2, GPHA2, ETFA, SLC39A6, ASTE1,
KPNA4, COL5A2, GIGYF2, PRKAR1A, RBMS2, B3GNT2, PTK7, POLD3, POMT2, ZRANB1, ADGRG5, NOTCH1, AP1G1, RNF25, TRAPPC3, SLC71A2, ZNF532, EXOC7, CBFB, MED12L, AGTPBP1, SAXO6, NOC4L, SLC44A5

Decreased expression (105):
- RNF32 (ring finger protein 32)
- DENND2D (DENN domain containing 2D)
- RASGEF1C (RasGEF domain family member 1C)
- PTX3 (pentraxin 3)
- NPB (neuropeptide B)
- TPH1 (tryptophan hydroxylase 1)
- KCTD4 (potassium channel tetramerization domain containing 4)
- PARP15 (poly(ADP-ribose) polymerase family member 15)
- MIA (MIA SH3 domain containing)
- CYP2B6 (cytochrome P450 family 2 subfamily B member 6)
- GALNT9 (polypeptide N-acetylgalactosaminyltransferase 9)
- FOXP2 (forkhead box P2)
- MATN4 (matrilin 4)
- RASSF5 (Ras association domain family member 5)
- ADH6 (alcohol dehydrogenase 6 (class V))
- ZNF665 (zinc finger protein 665)
- EPPIN (epididymal peptidase inhibitor)
- TNFRSF13C (TNF receptor superfamily member 13C)
- TSSK6 (testis specific serine kinase 6)
- SFTPD (surfactant protein D)
- NQO1 (NAD(P)H quinone dehydrogenase 1)
- CIMAP2 (ciliary microtubule associated protein 2)
- KIAA2012 (KIAA2012)
- TMEM82 (transmembrane protein 82)
- TNFRSF1B (TNF receptor superfamily member 1B)
- BRICD5 (BRICHOS domain containing 5)
- SMKR1 (small lysine rich protein 1)
- DUSP13B (dual specificity phosphatase 13B)
- MARCHF10 (membrane associated ring-CH-type finger 10)
- MYLK4 (myosin light chain kinase family member 4)
- CCDC184 (coiled-coil domain containing 184)
- ANKRD53 (ankyrin repeat domain 53)
- IGSF23 (immunoglobulin superfamily member 23)
- TP63 (tumor protein p63)
- PCDHGA9 (protocadherin gamma subfamily A, 9)
- ARL9 (ARF like GTPase 9)
- UFSP1 (UFM1 specific peptidase 1)
- BTG4 (BTG anti-proliferation factor 4)
- RSPH10B2 (radial spoke head 10 homolog B2)
- AQP6 (aquaporin 6)
- EOLA1 (endothelium and lymphocyte associated ASCH domain 1)
- CHRNA3 (cholinergic receptor nicotinic alpha 3 subunit)
- SHANK1 (SH3 and multiple ankyrin repeat domains 1)
- GLYATL2 (glycine-N-acyltransferase like 2)
- CACNA2D3 (calcium voltage-gated channel auxiliary subunit alpha2delta 3)
- KCNC1 (potassium voltage-gated channel subfamily C member 1)
- TRIM68 (tripartite motif containing 68)
- FBP2 (fructose-bisphosphatase 2)
- IGSF10 (immunoglobulin superfamily member 10)
- TMEM50B (transmembrane protein 50B)
- COX7A2 (cytochrome c oxidase subunit 7A2)
- ANKZF1 (ankyrin repeat and zinc finger peptidyl tRNA hydrolase 1)
- RPLP1 (ribosomal protein lateral stalk subunit P1)
- NICOL1 (NELL2 interacting cell ontogeny regulator 1)
- KANK1 (KN motif and ankyrin repeat domains 1)
- HSDL1 (hydroxysteroid dehydrogenase like 1)
- RPRD1A (regulation of nuclear pre-mRNA domain containing 1A)
- EIF4EBP3 (eukaryotic translation initiation factor 4E binding protein 3)
- ZNF549 (zinc finger protein 549)
- HMCN2 (hemicentin 2)
- LAMA2 (laminin subunit alpha 2)
- RNF19B (ring finger protein 19B)
- CREG2 (cellular repressor of E1A stimulated genes 2)
- RAB3IL1 (RAB3A interacting protein like 1)
- VWA5B1 (von Willebrand factor A domain containing 5B1)
- ATP6V0E1 (ATPase H+ transporting V0 subunit e1)
- TCF7L2 (transcription factor 7 like 2)
- TNXB (tenascin XB)
- RPS4X (ribosomal protein S4 X-linked)
- HCN3 (hyperpolarization activated cyclic nucleotide gated potassium channel 3)
- ZNF343 (zinc finger protein 343)
- TMEM125 (transmembrane protein 125)
- CA10 (carbonic anhydrase 10 (inactive))
- BOLA2B (bolA family member 2B)
- MAD2L2 (mitotic arrest deficient 2 like 2)
- KCNH7 (potassium voltage-gated channel subfamily H member 7)
- RPS19 (ribosomal protein S19)
- CYTL1 (cytokine like 1)
- GOLGA8A (golgin A8 family member A)
- EEF2KMT (eukaryotic elongation factor 2 lysine methyltransferase)
- PABIR1 (PP2A Aalpha (PPP2R1A) and B55A (PPP2R2A) interacting phosphatase regulator 1)
- HERC2 (HECT and RLD domain containing E3 ubiquitin protein ligase 2)
- RACK1 (receptor for activated C kinase 1)
- RPL41 (ribosomal protein L41)
- BECN1 (beclin 1)
- RPL37A (ribosomal protein L37a)
- CNTNAP5 (contactin associated protein family member 5)
- FAM20A (FAM20A golgi associated secretory pathway pseudokinase)
- TIMM22 (translocase of inner mitochondrial membrane 22)
- BRCC3 (BRCA1/BRCA2-containing complex subunit 3)
- RPL14 (ribosomal protein L14)
- IFTAP (intraflagellar transport associated protein)
- TMEM219 (transmembrane protein 219)
- INTS5 (integrator complex subunit 5)
- PPM1E (protein phosphatase, Mg2+/Mn2+ dependent 1E)
- COX5B (cytochrome c oxidase subunit 5B)
- APEX1 (apurinic/apyrimidinic endodeoxyribonuclease 1)
- MICOS10 (mitochondrial contact site and cristae organizing system subunit 10)
- CENPP (centromere protein P)
- TMEM233 (transmembrane protein 233)
- NEDD8 (NEDD8 ubiquitin like modifier)
- MEF2D (myocyte enhancer factor 2D)
- ATP5IF1 (ATP synthase inhibitory factor subunit 1)
- XDH (xanthine dehydrogenase)
- CPQ (carboxypeptidase Q)
